# LJP008 HA1E 24H-I-BET151-0.12

Organism: Homo sapiens
Source: Enrichr library LINCS L1000 Chem Pert
Set type: genes differentially expressed after treatment with a drug or compound
Resource: https://clue.io/

Up-regulated or higher (34):
- ADH1B (alcohol dehydrogenase 1B (class I), beta polypeptide)
- AKAP12 (A-kinase anchoring protein 12)
- ANKRD10 (ankyrin repeat domain 10)
- APOC1 (apolipoprotein C1)
- ARHGEF10 (Rho guanine nucleotide exchange factor 10)
- BLNK (B cell linker)
- CHGB (chromogranin B)
- CTSK (cathepsin K)
- CYP4B1 (cytochrome P450 family 4 subfamily B member 1)
- DYRK3 (dual specificity tyrosine phosphorylation regulated kinase 3)
- ENAH (ENAH actin regulator)
- GEM (GTP binding protein overexpressed in skeletal muscle)
- GSN (gelsolin)
- H1-2 (H1.2 linker histone, cluster member)
- HEBP1 (heme binding protein 1)
- HHEX (hematopoietically expressed homeobox)
- HOXA5 (homeobox A5)
- KIF2C (kinesin family member 2C)
- NQO1 (NAD(P)H quinone dehydrogenase 1)
- NR2F1 (nuclear receptor subfamily 2 group F member 1)
- OLFM4 (olfactomedin 4)
- PAX5 (paired box 5)
- PAX8 (paired box 8)
- PLS1 (plastin 1)
- RPS6KA1 (ribosomal protein S6 kinase A1)
- SCNN1A (sodium channel epithelial 1 subunit alpha)
- SERPINF1 (serpin family F member 1)
- SHTN1 (shootin 1)
- TCN1 (transcobalamin 1)
- TFF1 (trefoil factor 1)
- TFF3 (trefoil factor 3)
- TPD52 (tumor protein D52)
- TSPAN13 (tetraspanin 13)
- ZNF274 (zinc finger protein 274)

Down-regulated or lower (72):
CALML5, IGF1R, CCL2, CCL8, MARCKS, TNFAIP6, CBR3, TNFSF10, ATP6V1D, CXCL11, EFS, IGFBP3, ACTG2, TUBB2A, CYTH1, THBS1, RHOBTB3, NEFM, OXSR1, IDO1, AQP1, POP4, BCAT1, CXCL9, KRT5,
GBP2, ICAM1, HOPX, MGLL, GBP1, IGHM, NIBAN1, AK4, IGL, SOD2, IFRD2, IL1R2, YWHAE, AQP3, S100A9, PYCR1, FOSL1, EGF, ANXA1, RNASE1, SPRED2, CRISP3, TREM1, AZGP1, KRT17,
KRT14, CKB, MAFB, FSCN1, JMJD6, F13A1, EDN1, CXCL14, FABP7, SAMSN1, MFAP5, MAP7, ANPEP, PDZD2, CXCL10, CRYBG1, MAFF, CDC42EP3, TNFAIP2, RASGRP1, PRKD3, XPO7
